GSE213588 9 V 7 TRAMETINIB HUMAN
Homo sapiens, Enrichr library RummaGEO DrugPerturbations 2025

Study: GSE213588
Set type: genes differentially expressed after treatment with a drug or compound
Resource: https://rummageo.com/

Up-regulated or higher (686):
AAMDC, ABCA5, ABCD1, ABHD6, ABL2, ACAA1, ACAA2, ACACB, ACO2, ACOT4, ACOX1, ACP5, ACSF2, ACTR1A, ADAMTSL5, ADD1, ADGRB3, ADGRG1, AFF1, AFF3, AFG3L2, AGO4, AHCYL1, AIG1, AK1,
AKAP6, ALS2, ANGPTL2, ANKFY1, ANKRD12, ANKRD44, ANKRD9, ANTXR1, ANXA6, AP1G1, APBB1, APH1B, APOLD1, ARAP1, ARFGEF3, ARHGAP21, ARHGAP4, ARHGEF17, ARL6IP5, ARL8A, ARLN, ARMCX1, ARMCX3, ARPP21, ASAH1,
ATOSB, ATP5PD, ATP6AP1, ATP6V0A1, ATP6V0C, ATP6V0D1, ATP6V0E1, ATP6V1A, ATP6V1B2, ATP6V1D, ATP6V1F, ATP6V1G1, ATP8B2, B3GAT1, BABAM1, BACE2, BAIAP2, BAMBI, BASP1, BATF, BCAS3, BCL7A, BHLHE41, BLVRA, BLVRB,
BMP2K, BMPR2, BOK, BRSK1, C19orf12, C1orf115, C1orf198, C1orf216, C1RL, C2CD3, CA8, CAB39L, CABLES1, CACFD1, CADM4, CAPN1, CAPZB, CCDC149, CCDC171, CCL28, CCN3, CCN4, CCNG2, CD40, CD47,
CD63, CD68, CD99L2, CDK11A, CDK2, CDS2, CEND1, CEP15, CHCHD10, CHKA, CHL1, CHMP1A, CHPT1, CHURC1-FNTB, CIB2, CLEC16A, CLIP1, CMC4, CMTM5, CNPPD1, CNTNAP4, COL19A1, COL4A5, COMMD3, COPG1,
COQ9, CORO1B, CORO1C, CORO7-PAM16, COX4I1, COX6B1, COX7A2, CPEB1, CPEB2, CPT1A, CRACD, CRMP1, CTNND2, CTNS, CTSD, CTSH, CTSL, CTSV, CTSZ, CTTN, CYB561A3, CYB5R1, CYP2U1, CYSTM1, DAB2,
DAPK1, DAPK3, DCAF7, DDI2, DDIT3, DDX60L, DEXI, DHCR24, DIPK1A, DKK2, DMPK, DMXL1, DMXL2, DNAJA4, DNAJB2, DNAJC13, DNASE2B, DSC3, DTNA, DUSP22, DUSP3, DYNC1LI2, ECM1, EEIG1, EGFL7,
EHD4, EIF2AK3, EIF4EBP2, ELOF1, EMILIN2, EMP3, EMSY, EPB41L5, ERG28, ERP29, ESRRA, ETFDH, EXOC7, FA2H, FADD, FAM167B, FAM168A, FAM241B, FAM53B, FARP2, FASTKD1, FBXO32, FDFT1, FEM1B, FERMT2,
FKBP15, FN3K, FNBP1, FNDC1, FNIP2, FOLR3, FOS, FOSL2, FOXN3, FRG2, FRMD4B, FRRS1, FSTL3, FTO, FYCO1, FZD7, GABARAP, GABARAPL2, GABRA5, GADD45B, GCNT2, GDE1, GFRA1, GGA2, GIPC1,
GLMP, GLTP, GLUL, GM2A, GMIP, GNA13, GNPDA1, GNPTAB, GOLGA1, GOLGA2, GOLGA3, GPAT4, GPATCH2L, GPC1, GPIHBP1, GPR137B, GPR157, GPR158, GPR161, GPRC5B, GREB1, GRID2, GRIK4, GRK3, GRN,
GSTO1, GUF1, GXYLT1, GYPC, H2AC14, H2BC21, HACD1, HACL2, HDAC11, HEBP1, HECTD3, HELZ, HES6, HEXIM1, HLA-A, HLA-E, HMGB3, HMOX1, HOXA10, HOXB13, HSPB1, HSPB8, ID2, IDH1, IFI27L2,
IFNGR1, IGF1, IGSF3, IGSF8, IL16, ILKAP, IMPG2, INCENP, INVS, IP6K3, IRF9, IRX1, IRX2, ITGB1BP1, ITM2A, ITPKB, KANK2, KAT2B, KCNAB1, KCNAB2, KCNH1, KCTD2, KIAA0930, KIDINS220, KIF16B,
KIF1C, KIF21A, KIF3C, KIFC3, KLF13, KLF2, KLF6, KRABD2, KRTAP7-1, LAMTOR1, LAPTM4A, LARGE1, LATS2, LGALS3, LGALS3BP, LIAT1, LITAF, LMO2, LNX2, LONP2, LPAR1, LPIN1, LRP10, LRPAP1, LRRC32,
LRRTM1, LYSET, LYST, LZTS1, MAD1L1, MAEA, MAGEA9B, MAGEC1, MAGED1, MAN2B1, MAP3K3, MARCKS, MATN2, MBD1, MBOAT2, MCOLN3, MCRIP1, MCTP2, MDGA1, MDH1, MECP2, MED15, MFSD11, MICOS10, MICOS10-NBL1,
MLPH, MMP14, MMP2, MON1B, MRAS, MREG, MRPL34, MRPS7, MSANTD3, MSMO1, MTFR1L, MTURN, MTUS1, MVP, MXD4, MXI1, MYL12B, MYO9B, NAGK, NAPSA, NARS2, NCAPG, NCOA2, NDN, NDUFA10,
NDUFA8, NDUFB5, NDUFC2, NDUFS3, NECAP2, NHLRC3, NHSL1, NHSL3, NIBAN1, NIPSNAP3A, NLGN4Y, NPC2, NPLOC4, NPRL2, NR4A3, NTAN1, OC90, ONECUT1, OSBPL1A, OSBPL2, OSTM1, OTUD1, OTUD7B, OXLD1, P2RX7,
P4HA2, PAAF1, PARD6G, PARP3, PBRM1, PCBD1, PCDHB16, PCYT2, PDCD6IP, PDE4B, PDE4DIP, PDK2, PDPK1, PDZD2, PEBP1, PER3, PFKFB2, PGAP4, PGM1, PHACTR1, PIK3CB, PIK3R3, PINK1, PIP4K2A, PITHD1,
PITPNM3, PITX1, PLA2G15, PLAAT3, PLBD2, PLCD1, PLEKHA2, PLEKHB2, PLEKHG3, PLEKHM2, PLEKHO2, PLXNC1, PNLDC1, PNMA1, PODN, POPDC1, PPARGC1A, PPFIA1, PPP1R15A, PPP1R37, PPP2R5B, PRAME, PRDM2, PRICKLE1, PRKCSH,
PRKD1, PRKD2, PRXL2A, PSEN2, PTGR1, PTK6, PTPN21, PTPRG, PTPRM, PTTG1IP, PXMP4, QPCT, RAB32, RAB33A, RAB38, RAB5B, RAB5C, RAB6A, RALGAPA1, RAPGEF1, RASAL2, RASD2, RBBP8NL, RBM3, RCBTB1,
RELCH, REPS1, RETREG2, RETSAT, RFLNB, RHOBTB1, RILPL1, RNASEK, RNF10, RNF138, RNF144A, RNFT1, RNPEP, RNPEPL1, RPS6KA2, RRAGC, RRAGD, RSPH3, RTF2, RTL8C, SAMHD1, SAP30BP, SASH1, SATB1, SCN1B,
SCPEP1, SDSL, SECISBP2L, SELENOW, SEMA5A, SEMA6A, SEMA6D, SEPTIN9, SERF2, SERINC5, SERPINB8, SERTAD2, SERTM2, SETD9, SETMAR, SFXN3, SGK1, SGTB, SH3PXD2B, SHISA4, SHTN1, SIRPA, SIX6, SLC12A7, SLC16A10,
SLC16A6, SLC18B1, SLC19A2, SLC23A1, SLC25A3, SLC25A4, SLC25A42, SLC27A3, SLC37A2, SLC38A10, SLC39A9, SLC45A2, SLC5A8, SLC66A2, SLC6A17, SLC8B1, SMCR8, SMIM3, SMPD1, SNAI2, SNCA, SNPH, SNX19, SNX30, SNX4,
SOAT2, SOCS6, SOD2, SORBS1, SORT1, SOX4, SOX6, SPACA3, SPAM1, SPECC1, SPG21, SPHK1, SPRING1, SPTLC2, SRD5A3, SRSF5, SSH3, ST6GALNAC2, STARD10, STARD5, STAT3, STIM1, STK32A, STOX2, STX12,
STX3, STXBP1, SUSD6, SYNC, SYNJ2BP, SYNRG, TACC1, TANGO2, TAX1BP3, TBC1D16, TBC1D7, TBCK, TCERG1L, TEKTIP1, TEX2, TFAP2A, TFF3, THBS2, THRA, TIPE1, TM4SF1, TMBIM1, TMC6, TMEM127, TMEM185A,
TMEM260, TMEM50A, TMEM51, TMEM59, TMEM64, TMEM9, TMEM98, TOGARAM1, TOLLIP, TOM1, TOR4A, TP53BP2, TP53I11, TP53I3, TP53INP2, TPBGL, TPRA1, TPRG1L, TRADD, TRAK1, TRAK2, TRIM62, TRIM69, TRPM4, TSC22D3,
TSC22D4, TTLL7, TTYH2, TUBB3, UBE2F, UBL5, UGT2B7, UHRF2, UNC13D, UNC45A, UPP1, UQCRFS1, USF2, USP32, USP35, USP43, USP48, VANGL2, VAT1, VDAC2, VMA22, VOPP1, VPS18, VPS35L, VPS53,
VWA1, WASHC2A, WASHC3, WBP1L, WDFY1, WDPCP, WDR47, WDR7, WFS1, WIPI1, WNT9A, WSB2, YBX2, ZCCHC14, ZDHHC17, ZDHHC22, ZEB2, ZFAND2B, ZFP36, ZFYVE1, ZFYVE16, ZNF224, ZNF226, ZNF35, ZNF430,
ZNF440, ZNF493, ZNF549, ZNF587, ZNF701, ZNF717, ZNF747, ZNF749, ZNF773, ZNF888, ZNF91

Down-regulated or lower (770):
DHRS13, NRM, CCDC86, PLS1, CHRAC1, RSL24D1, OSGEPL1, NFE2L3, ASPHD1, DIXDC1, FAM78B, HGH1, ARL3, DHX9, CLMP, DRD2, CIBAR1, RPUSD4, CNN3, TIMCC, KBTBD6, PSMC3, GPAT3, MDC1, C1QBP,
ZHX3, BRIP1, IL31RA, SNX5, CDC45, SLC16A3, TOMM22, LYRM4, CAPRIN2, TSFM, AVL9, VARS1, EBPL, P3H4, NOL8, SMC1A, SAC3D1, HMGN2, PRPF38B, DNMT1, G3BP1, SLC39A1, HNRNPC, SLC6A6, METTL13,
PACSIN3, GNA12, SUPT16H, UAP1, STT3A, KNTC1, CDCA4, USP32, SYTL5, SMTN, MCM4, HEATR1, LRIF1, CCN2, XPO5, SLC7A1, EFNB2, WDR90, CENPP, ASPH, RBBP7, USP5, CDC42EP1, FGF13, WWP2,
NME5, MCM5, PVR, SHROOM2, MCM8, TESK1, NT5E, UHRF1, NEDD9, NUDC, ETV6, STMP1, B4GALT3, ZNF395, MPP3, DDX11, PA2G4, LARS1, RTL10, CCNT1, RPS14, GPRC5A, RBM12, NOB1, PLK4,
RIOX2, CFH, PHF3, DCBLD2, IL1RAPL1, TNFRSF1A, MKI67, SMYD2, WDR3, PWP2, ANAPC1, FEN1, DCTD, CSNK2A2, XPOT, NACA, MICAL2, SART3, WDR4, GART, MRPS6, H2AZ2, MRPL36, FJX1, SETD7,
TIMP3, RASSF8, FANCI, ZDHHC14, DHX37, GINS3, MTSS2, QNG1, LMNB2, TMEM106C, TBXAS1, SH2D4A, COL5A1, SMG5, CFAP97, TM9SF4, PRDX4, SYS1, B3GNT5, ACTN1, HAUS7, CKAP5, CMTM7, SLC25A37, PEG10,
NPM3, CHSY1, IQGAP3, KLHL13, TBC1D4, WDR35, ZNF618, KCNN4, NQO1, DTX3, ID1, HPCAL1, CKS1B, CDCA7, TENT4A, CUEDC1, RAB36, NFIB, FDXACB1, MYOF, UCK2, EI24, TMX4, IL15RA, RPS6KA1,
PTDSS1, CDC6, FKBP4, NUP35, ITPA, UBE2C, TCF19, RPL5, MCMBP, ERGIC1, U2AF1, PES1, PMAIP1, FKBP11, ILF2, TRAF7, SMAD3, ITGA4, SLC5A3, RANBP1, MSH6, ADGRE5, SOWAHC, ST3GAL4, FOXM1,
RFC4, NOP2, MEX3A, LMCD1, WDR5, XRN2, SNRPC, STOML2, PHF10, PSMD2, MTMR1, FAF1, GEMIN5, KHDRBS3, POLE3, DCAF1, EMG1, CTPS1, RNASE7, CEBPA, IPO8, DUSP12, C2CD2, CCAR2, TATDN1,
XRCC6, MT1A, RBM6, DNTTIP1, EIF4G1, KIF15, CCT8, ASXL1, COTL1, EBNA1BP2, CENPU, POLR1E, IMP4, KIF14, ZBTB9, NKRF, CDH2, RFC2, CSE1L, LAS1L, NUP155, IPO4, AQR, ARSJ, HOXB2,
MYEOV, DIAPH1, SPRED1, STARD13, ATAD5, EFTUD2, MRPL51, FANCD2, ERRFI1, DPY19L2, STEAP3, FANCE, HMGN1, GNL3, SLC1A3, PPA1, HNRNPDL, CYB561, AHR, NF2, OSBPL3, POLR1D, ADNP2, EXT1, LOXL3,
MEA1, SINHCAF, UBTF, OPN3, SCRN1, PAICS, MICU3, RPAP3, PHB2, HNRNPU, OGT, ELP3, LFNG, SRPX2, CEP164, CEMIP2, SLC27A5, RRP1B, MRE11, NOP16, TEAD4, CDK6, PLEKHG5, GSPT1, WIPF1,
DENND3, LDLRAD3, GINS1, SLC30A1, KPNB1, SRI, NCAPG2, SRPRA, ARMC6, RRP12, NLE1, PRDX1, EIF6, PYCR3, NOL6, CCPG1, ACSS1, TCOF1, AFAP1, CTDSPL, TMEM14C, DTL, RCC2, MAP2K1, IGFBP6,
UTP14A, SLC39A14, HDGF, POLR1B, HLA-DMA, INTS13, RSL1D1, APOBEC3B, RAPH1, NRIP1, KLHL42, EIF3E, URB2, FANCG, PTPRF, CRISPLD2, AXL, DHX30, QTRT2, POLDIP3, HNRNPA2B1, PRKAR2B, SYNPO, PRMT1, DUS4L,
SLC25A15, GRK5, ENAH, ADNP, SIK2, SIN3A, CCND1, TMEM243, SNRPB, DPYSL2, THOC2, METAP1, DPY19L1, TRAM2, TMEM97, RPS19BP1, NEIL3, SSRP1, POLA1, USP37, HNRNPK, KIFC1, GPT2, TRAP1, KAT2A,
IDE, CYGB, DLGAP3, HNRNPD, DFFA, XTBD1, ATAD2, XRCC3, NASP, KLF5, RECQL4, RSBN1L, THOP1, WBP11, SRRT, PRKCA, DXO, C12orf57, E2F1, ASF1B, NUP88, RPS25, PIBF1, LMNB1, BRD2,
TFAP4, NOP58, ATRIP, FMNL3, SEC14L2, RPL7, MTHFD1, ZNG1E, ZNF202, DAND5, RPP40, NUCKS1, NEK6, HNRNPM, PRMT5, STX1A, NEMP1, PDE1C, HIPK2, PRPS1L1, NTNG2, TBX3, STIM2, EXO1, EIF5AL1,
MX2, CENPQ, FRMD5, ILF3, LEF1, IFFO2, KRABD3, CCT6A, TUBGCP3, SRRD, CCT2, YDJC, GPANK1, INTS15, PRMT7, CNST, ORAI2, NCAPD2, SERPINA2, ARF3, STK17A, TTF2, KCMF1, ADARB1, PUS7L,
CYREN, LDHB, SEC14L3, NECTIN1, PIP5K1A, EIF3D, HILPDA, SLC35F1, USP13, MIURF, EIF2S2, FOSL1, AOAH, HNRNPA1, FAIM, HNRNPR, SLC9B2, NT5C3B, TMEM41A, PTPN22, TRIP13, SYNM, NOC2L, COPS6, MCM6,
PCNA, SRPK1, SACS, NFRKB, DNM1L, MMP16, EIF2B2, CENPH, TOP2A, TRERF1, KARS1, GNG2, CCT5, DDX10, HYI, LSM5, MAP2K3, CDCA7L, DDX18, NOLC1, RBM20, NOC3L, PRPF19, TNFRSF21, NUP153,
NUP205, ZDBF2, EPDR1, ESYT1, AMMECR1, GGCT, PARP2, RHNO1, SCO1, FZD6, DPAGT1, MYO1E, SRSF3, EPHB2, PUM3, PDLIM1, CREBZF, TGIF2, DIS3, MOV10, CSRP2, SLC26A2, SLC38A2, MEPCE, IGF2BP2,
MLLT11, TMEM244, EPHB4, COA1, MCM7, EEF1E1, POFUT1, TFDP1, RCN1, DPYD, RCAN1, CHAF1A, ARHGAP29, KIF4A, AIRIM, BAIAP2L2, SLC12A8, POLR3H, RHPN2, NAE1, IFRD2, SLC25A21, CCT3, ZNF217, TRIM16,
NOM1, TWNK, PRSS12, CALHM2, MTHFD2, GMNN, MSN, PSME4, SLC29A2, SRXN1, CEP78, IPO5, FBLIM1, RPL39L, SIAH2, AP3M2, S100A2, LIN9, CSTF2, PARP12, NCAPD3, SLC35F2, CKLF, NSUN5, LOXL2,
DUSP2, TBL3, RIOK1, NUP160, HSP90AB1, CACHD1, MYBL2, SSR1, HELLS, ARHGAP40, LGR4, MCM3, RAD54B, ST3GAL2, GPR15, HMGB2, SSBP1, PCGF6, KIF2C, EIF3B, TBX18, TCF7L2, PAXBP1, PHF19, UBAP2,
NFATC2, L3HYPDH, PDAP1, ANXA1, HLA-DRB3, SNRPG, PFDN2, FLT1, RRM1, SH3GL1, CASP3, THOC3, TOMM20, PDPK1, DNAJC9, GEMIN4, ANP32A, PCNT, ESPL1, WEE1, JADE2, RRP7A, PRKAR2A, ZBTB44, PRELID1,
DCAF12, PDGFA, MAP7D3, MRPS18B, BRIX1, ARHGAP19, OIP5, NEK4, SNRPA1, TRPV2, RFT1, CCDC77, HSPA4, CSRNP1, RIN1, SAFB, DNAJC5, SLC2A1, IFT74, COL12A1, TTC13, CLSPN, RXYLT1, NAT10, ATN1,
EWSR1, MCL1, KIRREL1, GGCX, KNOP1, OLA1, C2orf68, PSIP1, TTLL12, FLRT3, NETO2, LRIG3, PRSS23, LRRC61, TYW1, CDK14, SIM2, TBC1D8, VKORC1L1, SRSF1, PALS2, OLIG2, POLR1G, OSMR, FBXL14,
SLC19A1, RAB31, TMPRSS4, POLR2H, PORCN, PPIL1, CCDC34, MYC, ADSL, FAM3C, NRP1, WDR77, MTCL2, FUBP1, UNKL, MOK, KCNH8, SKIL, NDUFAF6, STK35, EZH2, BRCA2, ARHGAP18, CRKL, JPH1,
TUSC3, TMTC2, MELK, HIVEP3, GTF3C2, WDR74, AATF, ZNF33A, ATXN1, CHEK1, PSPH, UTP18, INTS8, NPM1, CMTM8, TPI1, SENP1, RUVBL1, CCT7, ALDH1A3, WWTR1, DGUOK, UNC13D, CTNNBIP1, IQCJ-SCHIP1,
MORN1, FBL, COA7, NSMCE2, RRP9, ARSL, NUP107, NBPF10, PHF5A, AAR2, CDC42EP3, TOMM34, MRPS24, OR8J2, CFAP68, DESI2, NME1, CLIC1, C8orf33, ST20-MTHFS, PSMB8, FARSB, SNRNP40, STMN3, TSR1,
ZCCHC7, SSX2IP, RIN2, EIF4H, POGLUT3, CNKSR3, SYNJ2, KLHDC3, DHFR, PTGER2, CAND1, TTC17, SEPHS1, USP42, TIMM13, GMPS, MYBBP1A, PFDN6, E2F7, IRAK1
